Ponatinib_NCI-H1792
Homo sapiens, Harmonizome dataset Tahoe Therapeutics Tahoe 100M Perturbation Atlas

Ponatinib perturbation in NCI-H1792 cell line (Tahoe Therapeutics)

Set type: drug perturbation
Association: gene-drug perturbation associations by differential expression of gene following drug perturbation
Measurement: gene expression by RNA-seq

Increased expression (100):
GAPDH, HSP90B1, SERPINE1, SDK1, VIM, MT2A, PABPC1, ENO1, PCBP2, LDHA, ERO1A, HMGA1, OS9, P4HB, B2M, ASPH, CA12, RPS8, LRRFIP1, PTMA, AGAP1, TMSB10, FTL, MYH9, UBR5,
HSPA5, BASP1, PLOD2, RPS19, RPS12, CALR, RPL23, FAM13A, CANX, YBX1, NAP1L1, NDRG1, PDK3, FLNB, KTN1, FN1, RPS3, RPS6, ANGPTL4, TPT1, HNRNPA1, RPL35A, PDIA4, SLC6A6, PDIA3,
PARP8, RPL13A, FTH1, HSP90AB1, SQSTM1, RPL36, RPL37A, RPL5, RPS29, NAV2, FHIP1A, RPLP2, KCNMA1, RPL11, RUNX1, PFN1, PPP1R15A, APLP2, RPS21, HLA-B, GPRC5A, EEF2, ICAM1, SMAD3, CALU,
KDM2A, RPL12, P4HA1, HNRNPA2B1, POTEF, CLEC1B, SOD2, HELZ, RPL17-C18orf32, EZR, RPL34, RPS27, HIVEP3, RPS13, ZMIZ1, CACNB4, S100A6, RACK1, UBE2O, S100A10, EMP1, ECE1, RPS25, G0S2, LAMC1

Decreased expression (100):
- PDE4D (phosphodiesterase 4D)
- CXCL8 (C-X-C motif chemokine ligand 8)
- USP34 (ubiquitin specific peptidase 34)
- PSD3 (pleckstrin and Sec7 domain containing 3)
- OSMR (oncostatin M receptor)
- GLCCI1 (glucocorticoid induced 1)
- ZEB2 (zinc finger E-box binding homeobox 2)
- ABCA1 (ATP binding cassette subfamily A member 1)
- CD55 (CD55 molecule (Cromer blood group))
- PTPN12 (protein tyrosine phosphatase non-receptor type 12)
- HMGA2 (high mobility group AT-hook 2)
- NRP1 (neuropilin 1)
- RBM39 (RNA binding motif protein 39)
- SRGAP1 (SLIT-ROBO Rho GTPase activating protein 1)
- IGFBP3 (insulin like growth factor binding protein 3)
- CSGALNACT1 (chondroitin sulfate N-acetylgalactosaminyltransferase 1)
- FNDC3B (fibronectin type III domain containing 3B)
- KYNU (kynureninase)
- NPC1 (NPC intracellular cholesterol transporter 1)
- PAPPA (pappalysin 1)
- DPYD (dihydropyrimidine dehydrogenase)
- ZBTB20 (zinc finger and BTB domain containing 20)
- SIPA1L1 (signal induced proliferation associated 1 like 1)
- ETV6 (ETS variant transcription factor 6)
- VRK2 (VRK serine/threonine kinase 2)
- TFPI (tissue factor pathway inhibitor)
- ZNF804A (zinc finger protein 804A)
- ZFAND3 (zinc finger AN1-type containing 3)
- SEMA3A (semaphorin 3A)
- NF1 (neurofibromin 1)
- HERC4 (HECT and RLD domain containing E3 ubiquitin protein ligase 4)
- VMP1 (vacuole membrane protein 1)
- OXSR1 (oxidative stress responsive kinase 1)
- NTN4 (netrin 4)
- ZC3H12C (zinc finger CCCH-type containing 12C)
- PTGS2 (prostaglandin-endoperoxide synthase 2)
- SYT1 (synaptotagmin 1)
- ZCCHC7 (zinc finger CCHC-type containing 7)
- RAB27B (RAB27B, member RAS oncogene family)
- AKAP13 (A-kinase anchoring protein 13)
- MON2 (MON2 regulator of endosome-to-Golgi trafficking)
- PALM2AKAP2 (PALM2 and AKAP2 fusion)
- IMMP2L (inner mitochondrial membrane peptidase subunit 2)
- DCBLD2 (discoidin, CUB and LCCL domain containing 2)
- ANTXR2 (ANTXR cell adhesion molecule 2)
- LRRC49 (leucine rich repeat containing 49)
- RUNX2 (RUNX family transcription factor 2)
- ATM (ATM serine/threonine kinase)
- TRPC4AP (transient receptor potential cation channel subfamily C member 4 associated protein)
- MSRB3 (methionine sulfoxide reductase B3)
- MYO9A (myosin IXA)
- ZFC3H1 (zinc finger C3H1-type containing)
- ARHGAP5 (Rho GTPase activating protein 5)
- MBD5 (methyl-CpG binding domain protein 5)
- TRIO (trio Rho guanine nucleotide exchange factor)
- PID1 (phosphotyrosine interaction domain containing 1)
- DENND4A (DENN domain containing 4A)
- LHFPL2 (LHFPL tetraspan subfamily member 2)
- CYP1B1 (cytochrome P450 family 1 subfamily B member 1)
- HEG1 (heart development protein with EGF like domains 1)
- ATP13A3 (ATPase 13A3)
- TMEM165 (transmembrane protein 165)
- SUPT3H (SPT3 homolog, SAGA and STAGA complex component)
- FBXW7 (F-box and WD repeat domain containing 7)
- JMJD1C (jumonji domain containing 1C)
- RALA (RAS like proto-oncogene A)
- GRB10 (growth factor receptor bound protein 10)
- ANKRD17 (ankyrin repeat domain 17)
- EREG (epiregulin)
- STXBP5 (syntaxin binding protein 5)
- STRN3 (striatin 3)
- NCOA7 (nuclear receptor coactivator 7)
- EXOC4 (exocyst complex component 4)
- LUZP1 (leucine zipper protein 1)
- SOS2 (SOS Ras/Rho guanine nucleotide exchange factor 2)
- ITGA2 (integrin subunit alpha 2)
- APBB2 (amyloid beta precursor protein binding family B member 2)
- ZNF407 (zinc finger protein 407)
- GOLGA3 (golgin A3)
- GPCPD1 (glycerophosphocholine phosphodiesterase 1)
- RBMS3 (RNA binding motif single stranded interacting protein 3)
- CREB5 (cAMP responsive element binding protein 5)
- IBTK (inhibitor of Bruton tyrosine kinase)
- RNF24 (ring finger protein 24)
- SAMD4A (sterile alpha motif domain containing 4A)
- PITPNC1 (phosphatidylinositol transfer protein cytoplasmic 1)
- ARHGAP24 (Rho GTPase activating protein 24)
- RAP1B (RAP1B, member of RAS oncogene family)
- RASSF8 (Ras association domain family member 8)
- DYM (dymeclin)
- EXOC6B (exocyst complex component 6B)
- GRIK5 (glutamate ionotropic receptor kainate type subunit 5)
- CACNA2D1 (calcium voltage-gated channel auxiliary subunit alpha2delta 1)
- COL12A1 (collagen type XII alpha 1 chain)
- EHBP1 (EH domain binding protein 1)
- IL1R1 (interleukin 1 receptor type 1)
- TJP1 (tight junction protein 1)
- SLC7A11 (solute carrier family 7 member 11)
- FRMD5 (FERM domain containing 5)
- LOX (lysyl oxidase)
